CPC010 VCAP 24H-BRD-K78189262-10.0
Homo sapiens, Enrichr library LINCS L1000 Chem Pert

Set type: genes differentially expressed after treatment with a drug or compound
Resource: https://clue.io/

Up-regulated or higher (19):
APBA1, ARIH1, BMP10, C1orf35, CAPRIN2, CBLB, CD47, CDK10, CEP57, CLDN15, CYP2A6, DICER1, DNAJC9, ECEL1, EPOR, POLD4, PRKCD, RC3H2, SLC14A2

Down-regulated or lower (20):
ADI1, ALOX5AP, ALPK3, ASPH, BCAP29, CLEC4A, CLOCK, DCAF11, DMPK, DPF2, EPS8L1, GABPB1, LHCGR, PLEKHH3, RELB, RPA2, SPIDR, STUM, ZXDB, ZXDC
